Organism: Homo sapiens
Source: CM4AI KOLF21J CRISPRi Gene Perturbation Atlas, Harmonizome

Up-regulated genes (248):
NELFB, MTPN, SPAG6, GPRC5A, SPMIP7, OC90, TAL2, RAD52, RNF148, PRLHR, DEFB108B, LY96, NEURL3, H2BC1, ITIH2, SEPTIN12, B3GNT9, CCDC27, CABP7, SMIM28, OR51B5, CASP4, VCX2, LOC124903233, CATSPERH,
CGB2, SCN10A, CLC, DNAAF1, KRTAP5-10, CLCA1, FANCB, C9orf57, CRHR1, KLHL41, KCNA6, CCIN, ZNF143, FAM3D, KDR, TNIP3, ZNF132, CCN3, NIM1K, FFAR4, DKK1, CLDN34, ERICH6B, TSGA13, ADGRG7,
LTF, LRRC72, SBSPON, CTSF, NSD1, ABCG8, NPFF, SYT15, ZNF670, DLX3, GCSAM, RBM26, PDXP, SULT1C3, SPATA22, IL4, SLC5A7, STX11, BBS12, QRFP, PDE1B, RAB41, ORM2, CXCR2, SMIM8,
ANXA8, OR5P3, UBASH3B, VWC2L, TAS2R46, C3orf80, CCR3, UGT2B17, CHAT, ZNF98, CLEC5A, OCM, VSX2, CCDC83, CELA3B, KLHL17, TMEM119, TNFRSF14, PLA2G5, CHRNA1, LITAFD, DENND4C, VWF, SPP2, IL1A,
MYLK2, PLGLB2, PIP4K2A, ZNF689, XAF1, CCL25, KCNA2, PRSS55, LRP12, NT5C1B, CPHXL, KRT17, NPPA, CFAP45, CXCL13, LSP1, FMN1, CSAG2, C13orf46, SLC46A2, OLFM4, TRARG1, FRK, ASCL1, CRKL,
OLIG3, CTRL, PDZD2, TSPAN19, NPC1L1, MX1, SLC10A6, CUZD1, SLC25A12, WT1, TDO2, PEX11G, NUCB2, NDP, HNF1B, TRIM41, FARP1, ZNF831, HSPA6, VAX2, AQP7, POU4F1, SHISA8, TLE7, MYH3,
OR10AG1, TMEM132E, NUDT6, REN, EBI3, WRAP73, CALHM5, TNFRSF13B, TMEM161B, ADRA1B, VPS9D1, AHCYL2, EPGN, PSKH2, OR52N5, HS2ST1, FOCAD, DDX4, FBXL19, DYNAP, GPR6, RNF183, SST, PCGF5, ABRA,
FUT3, SCGB1A1, RASL11A, TSPAN1, DDC, VN1R2, PIRT, VN1R1, NPBWR1, KHDC1L, GIPC3, ZNF512, RUNX3, CDC20B, WDR81, MRPL53, CCDC166, MYH9, TMEM74, EPX, NANOS2, MMP12, LPO, C18orf54, ZNF608,
ZKSCAN5, NPIPB7, MCCC2, ANKRD63, STYXL2, TFF2, TRIM63, FAM81B, ALDOB, SPDYC, TP53I11, SLC6A13, VSIR, CFHR4, INSIG2, IL1R2, NYX, ZP1, SOX18, MARCOL, LAMB1, PLOD3, SLC7A9, P2RX1, COL1A1,
SETD4, ATG4A, C1orf141, ADGRG3, GJB1, RIMS2, NFKB1, NPIPA8, PCDHB1, C9orf50, ASIC3, MSX2, AMN, FAM151A, BHLHA9, CFAP184, PDC, EHF, APPL1, ELAPOR2, TPTE, TG, OAS1

Silenced gene: ZNF320
